Gene list: AD-53-VC77_0.01uM
Species: Homo sapiens
Database: Harmonizome dataset NIBR DRUG-seq U2OS MoA Box Gene Expression Profiles
Description: Dose=0.01uM, N-[5-(1-methylcyclopropyl)-1H-pyrazol-3-yl]-5-[[(6S)-6-methyl-5,6,7,8-tetrahydropyrido[3,4-d]pyrimidin-4-yl]oxy]indole-1-carboxamide, VEGFR-2 (FLK-1/KDR) Inhibitors targeting KDR (Novartis, 56970264)
Link: https://pubchem.ncbi.nlm.nih.gov/compound/56970264
Set type: drug perturbation
Association: gene-drug perturbation associations by differential expression of gene following drug perturbation
Measurement: gene expression by RNA-seq

Increased expression (3):
ARF6, BUD31, BEX2

Decreased expression (3):
PRADC1, RPL32, CLCC1
